Organism: Homo sapiens
Source: Enrichr library HDSigDB Human 2021
Set type: gene signatures collected for Huntington's disease research
Resource: https://www.hdinhd.org/

Genes (9):
AP1S3 LMOD2 SELENBP1 SI FLYWCH1 OPALIN MOBP RBP3 OR4D1

Gene list: Genes Down-Regulated In Expression In The Brain Of Mbnl1 KO Myotonic Dystrophy Mice GSE39911
Study: GSE39911
